# etomidate-3519

Organism: Homo sapiens
Source: Harmonizome dataset CMAP Signatures of Differentially Expressed Genes for Small Molecules
Set type: small molecule perturbation
Association: gene-small molecule associations by differential expression of gene following small molecule perturbation
Measurement: gene expression by microarray

Increased expression (97):
- A4GNT (alpha-1,4-N-acetylglucosaminyltransferase)
- ADAMTS20 (ADAM metallopeptidase with thrombospondin type 1 motif 20)
- ANPEP (alanyl aminopeptidase, membrane)
- ARHGEF2 (Rho/Rac guanine nucleotide exchange factor 2)
- ATF7IP (activating transcription factor 7 interacting protein)
- ATP2A2 (ATPase sarcoplasmic/endoplasmic reticulum Ca2+ transporting 2)
- BTN2A3P (butyrophilin subfamily 2 member A3, pseudogene)
- CA9 (carbonic anhydrase 9)
- CACNG5 (calcium voltage-gated channel auxiliary subunit gamma 5)
- CCDC57 (coiled-coil domain containing 57)
- CCRL2 (C-C motif chemokine receptor like 2)
- CD4 (CD4 molecule)
- CD8B (CD8 subunit beta)
- CDHR2 (cadherin related family member 2)
- CDX2 (caudal type homeobox 2)
- CDY1 (chromodomain Y-linked 1)
- CFTR (CF transmembrane conductance regulator)
- CGA (glycoprotein hormones, alpha polypeptide)
- CNMD (chondromodulin)
- CNN3 (calponin 3)
- COL9A3 (collagen type IX alpha 3 chain)
- CPQ (carboxypeptidase Q)
- CRHR2 (corticotropin releasing hormone receptor 2)
- CYP2C9 (cytochrome P450 family 2 subfamily C member 9)
- DCX (doublecortin)
- DKK3 (dickkopf Wnt signaling pathway inhibitor 3)
- DMRT1 (doublesex and mab-3 related transcription factor 1)
- DNAJB12 (DnaJ heat shock protein family (Hsp40) member B12)
- DNAJC4 (DnaJ heat shock protein family (Hsp40) member C4)
- DOK4 (docking protein 4)
- DSCAM (DS cell adhesion molecule)
- EGF (epidermal growth factor)
- ESR1 (estrogen receptor 1)
- FGF18 (fibroblast growth factor 18)
- GNA15 (G protein subunit alpha 15)
- GNAS (GNAS complex locus)
- HDAC6 (histone deacetylase 6)
- HERC3 (HECT and RLD domain containing E3 ubiquitin protein ligase 3)
- HEXA-AS1 (HEXA antisense RNA 1)
- ICA1 (islet cell autoantigen 1)
- ICAM1 (intercellular adhesion molecule 1)
- IFI44L (interferon induced protein 44 like)
- IKZF1 (IKAROS family zinc finger 1)
- INTS3 (integrator complex subunit 3)
- KCNE4 (potassium voltage-gated channel subfamily E regulatory subunit 4)
- KCNMA1 (potassium calcium-activated channel subfamily M alpha 1)
- KRT32 (keratin 32)
- KRT37 (keratin 37)
- L3MBTL1 (L3MBTL histone methyl-lysine binding protein 1)
- LMTK2 (lemur tail kinase 2)
- LOC440895 (two pore channel 3 pseudogene)
- LRRC8B (leucine rich repeat containing 8 VRAC subunit B)
- MAPK8IP3 (mitogen-activated protein kinase 8 interacting protein 3)
- MASP2 (MBL associated serine protease 2)
- MINK1 (misshapen like kinase 1)
- MYH2 (myosin heavy chain 2)
- N4BP2L2-IT2 (N4BPL2 intronic transcript 2)
- NCAPH2 (non-SMC condensin II complex subunit H2)
- NCOR2 (nuclear receptor corepressor 2)
- NEUROD1 (neuronal differentiation 1)
- NKX6-1 (NK6 homeobox 1)
- NME5 (NME/NM23 family member 5)
- NRL (neural retina leucine zipper)
- NUP88 (nucleoporin 88)
- PCDHGA10 (protocadherin gamma subfamily A, 10)
- PDE6C (phosphodiesterase 6C)
- PGLYRP4 (peptidoglycan recognition protein 4)
- PMS2P4 (PMS1 homolog 2, mismatch repair system component pseudogene 4)
- POU3F2 (POU class 3 homeobox 2)
- PPP1R37 (protein phosphatase 1 regulatory subunit 37)
- PPP5C (protein phosphatase 5 catalytic subunit)
- PWAR5 (Prader Willi/Angelman region RNA 5)
- RAB40A (RAB40A, member RAS oncogene family)
- RASSF2 (Ras association domain family member 2)
- RBMS2 (RNA binding motif single stranded interacting protein 2)
- RNF5 (ring finger protein 5)
- RPS3A (ribosomal protein S3A)
- SAMD9 (sterile alpha motif domain containing 9)
- SDHB (succinate dehydrogenase complex iron sulfur subunit B)
- SFTPC (surfactant protein C)
- SLAMF7 (SLAM family member 7)
- SLC17A4 (solute carrier family 17 member 4)
- SLC1A4 (solute carrier family 1 member 4)
- SNHG14 (small nucleolar RNA host gene 14)
- SNX13 (sorting nexin 13)
- SOD3 (superoxide dismutase 3)
- SPIB (Spi-B transcription factor)
- STAT2 (signal transducer and activator of transcription 2)
- TAOK2 (TAO kinase 2)
- TASL (TLR adaptor interacting with endolysosomal SLC15A4)
- TFCP2 (transcription factor CP2)
- THRB (thyroid hormone receptor beta)
- TMCC2 (transmembrane and coiled-coil domain family 2)
- TMPRSS15 (transmembrane serine protease 15)
- TOP3B (DNA topoisomerase III beta)
- TSKS (testis specific serine kinase substrate)
- TYRP1 (tyrosinase related protein 1)

Decreased expression (97):
- ZNF280D (zinc finger protein 280D)
- ZNF721 (zinc finger protein 721)
- INPP1 (inositol polyphosphate-1-phosphatase)
- PC (pyruvate carboxylase)
- NKX3-2 (NK3 homeobox 2)
- TRAPPC14 (trafficking protein particle complex subunit 14)
- CHRM3 (cholinergic receptor muscarinic 3)
- FBRS (fibrosin)
- SAYSD1 (SAYSVFN motif domain containing 1)
- ERCC5 (ERCC excision repair 5, endonuclease)
- CIC (capicua transcriptional repressor)
- SLC26A2 (solute carrier family 26 member 2)
- METTL4 (methyltransferase 4, N6-adenosine)
- RUSC2 (RUN and SH3 domain containing 2)
- ZNF516 (zinc finger protein 516)
- TM6SF1 (transmembrane 6 superfamily member 1)
- SIRT6 (sirtuin 6)
- FLRT3 (fibronectin leucine rich transmembrane protein 3)
- ZNF480 (zinc finger protein 480)
- CNKSR1 (connector enhancer of kinase suppressor of Ras 1)
- TCP10L3 (t-complex 10 like 3 (pseudogene))
- GUSBP3 (GUSB pseudogene 3)
- RPGRIP1L (RPGRIP1 like)
- ABCA3 (ATP binding cassette subfamily A member 3)
- IRF2 (interferon regulatory factor 2)
- SEMA4A (semaphorin 4A)
- ADGRG2 (adhesion G protein-coupled receptor G2)
- FKBP1B (FKBP prolyl isomerase 1B)
- TRPV1 (transient receptor potential cation channel subfamily V member 1)
- APOLD1 (apolipoprotein L domain containing 1)
- OLFML2A (olfactomedin like 2A)
- ZNF573 (zinc finger protein 573)
- ALPK1 (alpha kinase 1)
- GNB1L (G protein subunit beta 1 like)
- PALS2 (protein associated with LIN7 2, MAGUK p55 family member)
- KBTBD11 (kelch repeat and BTB domain containing 11)
- KRT8P12 (keratin 8 pseudogene 12)
- ZNF74 (zinc finger protein 74)
- SPATA2L (spermatogenesis associated 2 like)
- TIMM50 (translocase of inner mitochondrial membrane 50)
- PIM2 (Pim-2 proto-oncogene, serine/threonine kinase)
- ARSB (arylsulfatase B)
- ENTPD7 (ectonucleoside triphosphate diphosphohydrolase 7)
- ZNF16 (zinc finger protein 16)
- TMEM53 (transmembrane protein 53)
- ADAP1 (ArfGAP with dual PH domains 1)
- ZNF606 (zinc finger protein 606)
- HECTD3 (HECT domain E3 ubiquitin protein ligase 3)
- LRP5 (LDL receptor related protein 5)
- SLC6A14 (solute carrier family 6 member 14)
- CIDEC (cell death inducing DFFA like effector c)
- LGALS3BP (galectin 3 binding protein)
- HOXC10 (homeobox C10)
- TUT1 (terminal uridylyl transferase 1, U6 snRNA-specific)
- GTF3C5 (general transcription factor IIIC subunit 5)
- CRYBB2P1 (crystallin beta B2 pseudogene 1)
- ZNF510 (zinc finger protein 510)
- SCO2 (synthesis of cytochrome C oxidase 2)
- ST3GAL5 (ST3 beta-galactoside alpha-2,3-sialyltransferase 5)
- PELI1 (pellino E3 ubiquitin protein ligase 1)
- SLC22A4 (solute carrier family 22 member 4)
- NT5DC3 (5'-nucleotidase domain containing 3)
- ARHGEF5 (Rho guanine nucleotide exchange factor 5)
- SGMS1 (sphingomyelin synthase 1)
- USB1 (U6 snRNA biogenesis phosphodiesterase 1)
- SLC9A8 (solute carrier family 9 member A8)
- ECSIT (ECSIT signaling integrator)
- VAX2 (ventral anterior homeobox 2)
- LHX6 (LIM homeobox 6)
- COG4 (component of oligomeric golgi complex 4)
- FLJ22184
- OTUD3 (OTU deubiquitinase 3)
- MKNK2 (MAPK interacting serine/threonine kinase 2)
- PTP4A3 (protein tyrosine phosphatase 4A3)
- NABP2 (nucleic acid binding protein 2)
- SYNGR3 (synaptogyrin 3)
- AP5S1 (adaptor related protein complex 5 subunit sigma 1)
- NAGPA (N-acetylglucosamine-1-phosphodiester alpha-N-acetylglucosaminidase)
- ZNF652 (zinc finger protein 652)
- KIF13A (kinesin family member 13A)
- ANKRD13C-DT (ANKRD13C divergent transcript)
- STX1A (syntaxin 1A)
- RECQL4 (RecQ like helicase 4)
- C19orf73 (chromosome 19 open reading frame 73)
- PNPLA6 (patatin like domain 6, lysophospholipase)
- C11orf68 (chromosome 11 open reading frame 68)
- ZDHHC14 (zDHHC palmitoyltransferase 14)
- PDGFA (platelet derived growth factor subunit A)
- LRP3 (LDL receptor related protein 3)
- KLF3 (KLF transcription factor 3)
- PGPEP1 (pyroglutamyl-peptidase I)
- FBXW7 (F-box and WD repeat domain containing 7)
- ECHDC3 (enoyl-CoA hydratase domain containing 3)
- WDR4 (WDR4 tRNA N7-guanosine methyltransferase non-catalytic subunit)
- ZNF32 (zinc finger protein 32)
- PACS1 (phosphofurin acidic cluster sorting protein 1)
- CCDC121 (coiled-coil domain containing 121)
